vitamin c_mus musculus_gpl1261_gse37676
Mus musculus (genes given as human orthologs), Harmonizome dataset GEO Signatures of Differentially Expressed Genes for Small Molecules

Study: GSE37676
Link: http://www.ncbi.nlm.nih.gov/geo/query/acc.cgi?acc=GSE37676
Set type: small molecule perturbation
Association: gene-small molecule associations by differential expression of gene following small molecule perturbation
Measurement: gene expression by microarray

Increased expression (903):
TULP4 CD34 DNAJA1 LAMB1 DNAJC8 GRINA WASF2 RAB7A ATP1A1 FGFR2 IGF1 TSEN34 PABPC1 COP1 CMIP GOLGA7 PPP1R12A RRS1 MRPS6 SLC26A7 PTPRG COX7A2L NFU1 MOB4 SFRP2
WDR70 CALM1 OSTF1 CDSN RNPS1 PRRX1 TSN NFIX STMN1 WDR6 RPS18 CFL2 RAF1 SEPHS1 USP1 EPRS1 SDC3 RNF14 HSPA1B SCOC EFNA5 FGFR3 EIF2S3 HIPK3 PLCB1
ADAMTSL3 IGFBP7 PLCB4 MFHAS1 CDK2AP1 LPP MAP1LC3B GHR ATXN7L3B ALDH1L2 HNRNPL SMAD4 GLCE CGGBP1 ZRANB2 BCAP29 KDM2B PXDN SMAD1 FAM162A TRNP1 SLC4A7 TMSB4X PPP3CB UBR5
ACTR3 UBA52 HSPA9 ARID2 SEMA3C THBS1 COL4A1 BRMS1L SSBP2 IARS1 DDX6 ZFAND5 FBLN2 MAPRE2 MTHFD1L RIMOC1 ZMYND11 CHAC1 PTTG1IP ELOVL5 PDZRN3 AHCY RAMP2 WNK1 CLEC11A
RPS15 IL11RA AEBP1 HNRNPLL SMARCD2 LMNA ME1 RNF6 SLC3A2 JAG1 HDGF OCIAD1 ASPH ID4 ZFHX3 ATP13A3 CHCHD2 SEPTIN11 POLR1D DPY19L4 RCC2 SELENOW ENO1 MSRB3 TEAD1
C9orf40 RPL22 ACTG2 CDS2 FAM13B SRRM2 EFEMP2 TMEM230 UBE2C FZD7 CREBBP FOXJ3 USP46 PPP2R5A HGH1 NFIC ATF5 CAV1 ZMIZ1 PLK2 LGR4 MDFIC CTNNB1 CSTB C6orf89
CSNK1D SKP1 UBE2G1 PAPPA2 PIK3R1 MBTPS2 AHCYL2 TTC3 KAT2B EVL CAVIN4 UBE2R2 MYLK USP22 UBR2 TIA1 SCARA5 RPL22L1 EIF3A PLEC SSBP1 MALAT1 MAP3K20 PHGDH PRNP
PSPH CCT7 EZH2 PGLS CTNNA1 PRRC2C RND3 SOCS2 NFE2L2 RTN4 RAB31 RAB34 SKAP2 RDH14 DNAJA2 ADGRG6 CELF1 PKD2 RPS15A NEAT1 AMOTL2 IMPDH2 PKP2 FMOD AFAP1
PRRC2B BNIP3L CPNE3 TMEFF1 FKBP9 FAM174A RBBP4 TNRC18 HEXA GSTO1 SF3A2 RNF146 TP53INP1 TFRC NAP1L1 NPTN PRPF8 RBPJ TMTC4 MYLIP SMO RPL12 PDRG1 LDHA ACTN4
GAS1 PTPN11 ITM2B HCFC1R1 KLHL42 THBS2 ECM1 FNBP1L PPP4R2 SERTAD2 GABARAPL1 FBN2 AMOT HNRNPH1 MAT2A FOXP1 GTF3C4 UBR4 CTBP2 PTGFR COL12A1 CCT4 PLPP1 RSPO2 PLTP
TAPBP PIK3CD CSNK1A1 GARS1 SESN3 LGALS3 ITGA8 LARP1 PTN PDGFRB ITGAV CBX6 NUCLEOLIN CEMIP NEO1 RPL10 NTN1 NUP58 ERGIC1 EIF1 RIOK3 VEGFD SERBP1 TAGLN NABP1
UTRN CCN2 AARS1 AJUBA TGOLN2 IGFBP4 SEC61A2 RBMS3 EIF4G2 METAP1 CEP20 GDI1 RAPGEF2 ZNF526 SLC25A39 KHSRP NAA60 CCT2 PCYOX1 FCGRT CRLF2 EEF1G FNTA STUB1 ARHGAP11A
PPP3CA C5orf24 CEBPB IFITM3 TCF7L1 CRLF1 TCF12 CKS2 CDC42BPA LRP4 TGFBR2 KIRREL1 ANK3 RPS29 PALM2AKAP2 PNRC1 EYA4 MAP1LC3A ASNS UTP4 PAWR MPDZ BRK1 TBL1X RAN
FLRT3 CTPS1 TNC SPIN1 SDC2 RANBP9 TACC2 TAB2 TPD52L2 NIBAN1 NEK9 RCN2 JDP2 SOD1 HSP90B1 MYL12A CD47 EMP2 NNT VASN CNN3 LARS1 RPS10 ADAMTS1 SSPN
MZT1 GPC4 FSTL1 XPOT RPLP0 AAK1 TOMM20 RPL4 RNF11 SCAF8 FZD2 G3BP1 TCF19 FBXW11 PIEZO1 YAP1 SETD7 RPL21 HSPE1 UBE2D3 HACD1 ZFP36L1 TMEM41B NUDT3 RYBP
SMURF2 TNKS2 QKI GYG1 HSPH1 ANTXR1 OGN ZMYND8 PKM HSPA8 OAZ2 UBE2B GFRA2 PID1 RPS28 CTDSP2 SMIM8 AUTS2 TRIB3 GLG1 PACSIN2 CDON TRIM28 NR3C1 IPO7
RPL36 EIF2S2 FRMD6 COL5A2 SET ARHGAP21 YBX3 KDELR3 FTH1 BMP2K ALDOA INTS5 DZIP1 PA2G4 COL8A2 MYH9 SDC4 PALLD BSG PMPCB PXN NUP85 BMS1 SAMD4A ENC1
YWHAG RPS20 RMND5A PDE8A PRKACB CLMP TACC1 GALNT10 H3-3B CDK17 TMPO KIF5B TNS3 HNRNPR H1-2 EEF2 TCF7L2 MEIS2 BEX3 MGP EFR3A SNX5 BMPR2 PIGP RPS14
SNORD22 DSTN CST3 TUBA1B BNIP3 NIBAN2 ARL14EP HS2ST1 STEAP2 ARHGDIA PRUNE2 MTCH1 EIF3C GAPDH ATP6V1G1 ATF4 CTTN EEIG2 H2BC9 POLR2M MATR3 SMAD3 ERGIC3 HP1BP3 LTBP1
CDKN2C HINT1 REEP3 PJA2 SORBS2 D2HGDH STON1 DDIT3 CNBP RPL23A CP TANC1 TMED4 SMARCA4 ANAPC1 IPO9 ARGLU1 DDR2 PRPF19 SMARCE1 GRB10 ANKRD44 CENPF RPL13 PISD
SUMO2 TOMM70 TGS1 KIFBP JPT1 NUDT4 RPL10A SLC5A3 GAS5 PSAT1 KCTD15 ABLIM1 DCTN3 SARAF SLC25A4 ZBTB4 ITPR1 PGRMC1 BAZ1B IGDCC4 SLC7A1 SPTBN1 CAPRIN1 SLC38A2 NARF
PTPRS SRSF1 ANP32B PTX3 SVIL SYNE1 UBA2 PIP4P2 DLG1 ATP6V0C NFE2L1 PPM1B TMEM131 H2AZ2 SNRPN TRIM35 ZNF622 REEP5 NRP1 UBQLN1 P4HA1 RPS17 FBN1 MYCBP2 TCF4
SF1 ATP2A2 EIF3F STX6 QDPR FN1 IRX3 ATAD2 CCND2 SPTAN1 TMEM209 JCAD ETF1 EPS15 CALD1 PEBP1 BGN PTMS GNS TAGLN2 UBQLN2 IQGAP1 VHL RAB10 RPS6KA2
DST LONP1 HNRNPA0 BRD4 AHCYL1 G3BP2 SRSF7 HERPUD1 APP ABCC1 PHB2 FLNA RPL23 MED20 LIX1L NDUFA3 TPM1 CSNK2A1 SOCS5 FOXO3 CTSB ARHGAP5 ENAH SERINC3 TMEM50A
MRNIP NPNT CYB5R1 TOR1AIP2 AHR TTYH3 HS6ST2 ZNF521 SOX4 CTTNBP2NL VCL CITED2 IGF1R CISD1 APLP2 EIF2B2 LARP4B DENND5A SLC7A5 MYH10 RIF1 TUG1 PPM1A PDZD8 MMD
RPS2 FAM13C RAB14 FZD5 EIF4B LAPTM4A LITAF RPS7 SPP1 SLC25A36 EMC4 MARCHF6 SNHG1 AKIRIN1 PHLDB2 ANKRD11 USP34 PGAP2 RPS8 ANKH RDX CDK14 MIF FST NEK7
RYK YTHDF1 AMFR CLASP1 CHRDL1 NID2 TFPI TWSG1 RPS21 UBC MKI67 MTPN SNORA81 NOTCH2 MANEA GHITM ARSB NR1D2 RHOQ ATXN2 JOSD1 DIRAS2 MYC GPC6 MESD
BPTF PRKAR1A NME1 YWHAQ ITGB1 SUN2 SLC24A3 FNDC3B TPR FKBP1A ARF6 RPS24 MKRN1 TSC22D2 KANK2 TMEM64 GAS2 SERF2 SHISA5 TBC1D10B POSTN SLC26A2 BTAF1 FGF7 PPFIBP1
STT3B RPL18 VARS1 CLIC4 TIMP3 SRSF6 PRPS2 RTN3 GATAD2A F2R PHIP CCN3 SRP14 IMPACT SIX2 MSN PTPN14 EIF5A RPL7 DKK3 EPS8 NPM1 SLC1A4 MTHFD2 AGFG1
EDEM1 TMEM86A ATF2 TSPYL4 PGK1 LYZ IRX5 DCTN2 CD44 RPS9 ADAMTS5 HSP90AA1 MOB1A RASSF5 GNG5 CSF1 AIP PTPN13 GADD45G PRKCI UGDH RALY ACTA2 SUCLG2 ID3
PPP1R2 ACOT2 LNPEP MTX1 RNF187 UBE2D2 PFKP UBE2H HAX1 SLC44A1 DBI CTSL PSMD11 HSP90AB1 ARL6IP1 NDUFA7 ACVR1 TENM4 SNU13 YPEL5 EIF5 ARF3 REST VDAC2 KLHL22
HIPK2 SLC12A2 MAPK1 NRP2 GPAM EPB41L1 LSM14A RPLP2 CD81 H2BC4 TPM2 BCAP31 DAAM1 FHL1 ARMCX2 ETFRF1 TNK2 LUC7L3 MYBBP1A DOCK7 SORD HNRNPK CDK6 FAM120A INTS6
NONO POLR2A RRM1 IPO5 HSPA5 JMJD1C SULF2 VAPA AHNAK C5orf15 TSPAN4 TIMP2 RNF145 PLEKHF1 M6PR HMGN1 ACTN1 LIMS1 BICC1 BMPR1A FAT1 MSL1 CNKSR3 HUS1 NOP56
C1S NEDD4 FAM168B PITPNB CXCL12 DPM1 RETREG1 RABGAP1 CCNI ZC2HC1A RPL31 B4GALT6 ANKRD1 GNB1 OTOR ZYX DCLK1 SERPINF1 ARL8B CCDC47 SNHG12 CLSTN1 PAIP2 ANKRD17 NARS1
PSAP SNX17 GNA13 KIDINS220 RPL13A OGA TOPORS TSEN15 CARNMT1 PTEN MEX3C GABPA CEP68 TXNIP XPO1 MMP2 NUP98 KMT2E ILF3 ERBIN CCAR1 EIF3I CEMIP2 MLLT11 TULP3
LAMP1 GSK3B YWHAH LAMP2 SSBP3 NDFIP1 DGCR2 COL4A2 MED13L ZC3HAV1 SLC6A6 DAG1 RNF213 ADAM9 SMARCC1 MYADM MCM6 AEBP2 GRN RGS17 CSRP1 AHNAK2 PAK3 RAC1 CHIC2
BMI1 RAB5A CAVIN2

Decreased expression (949):
C1QTNF3, P3H4, TPM4, MRPL16, H1-0, HMGN5, EMG1, CGREF1, MCTS2, BHLHE40, MOCS2, BTG1, ATP2B1, MAGOH, YBX1, BZW1, PSMA1, RPL36AL, FAM91A1, VPS36, ERGIC2, LOX, SNHG6, LYAR, AGPAT5,
KDELR1, OST4, IDH3G, CFL1, PAICS, CA3, NUCKS1, EIF4E2, CYP51A1, BLMH, RPL27A, ESF1, GNAI2, MTMR11, BIRC5, EMP1, BBLN, PSMC2, LRRC59, CAP1, MAGED1, EMP3, MMADHC, RPL6, NUDT2,
GABARAP, COL2A1, PXYLP1, NDUFB8, KDELR2, GPR153, NUCB2, MRPL35, BLVRB, TMEM214, TIMM17B, MYO1B, MORF4L2, PYCR1, DDX39A, SYNGR2, DECR1, SEC23A, NTAN1, RPL7A, PCNA, POLE3, NDUFB6, TOMM7, SRM,
RPL14, SQLE, TIMM13, COA3, CSRP2, SKP2, PDLIM1, CDC123, FADS2, POGLUT3, GMPPB, SHCBP1, SWI5, USP16, INSIG1, SERP1, SAR1A, SLC16A4, CIAO1, TMEM223, NDUFV1, HMGCS1, NSMF, NHP2, C1D,
LAMTOR5, PSMD12, SLC35B1, FSCN1, SH3GL1, GMPPA, DRAP1, VTI1B, BET1, PSMB7, TCP1, MOGS, SDF2, NDUFA5, LHFPL6, MRPL30, CCN4, DLC1, RNASEK, TMSB10, FBXL5, ARPC3, ATP5MK, RAI14, SSR1,
PXDC1, NAB1, SAP18, UBE2V1, BRIX1, MARCHF8, AMD1, ELOVL6, DAD1, COPS9, TMEM43, TCEAL8, HADH, SC5D, MORF4L1, CPE, VDAC1, COX6C, PABPN1, OXCT1, ACOT9, TRAM1, CETN2, CKAP4, ABI2,
RPL30, VAMP8, TMEM126A, NSMCE4A, COPG1, CIAO2A, TMEM107, MCTS1, OGDH, GALE, NDUFA12, SNRPF, SRP72, TPM3, COPS5, HLA-A, IMP3, SEC22B, RPA3, EIF4A1, COPE, SELENOH, PARL, VAMP7, CCNA2,
ACO1, HNRNPAB, MBD2, SLC66A3, CYB5B, SMC4, SDCBP, LTAP1, TM9SF3, DHX15, SGMS2, ARFGAP1, LSM5, NUDCD1, KHDRBS1, SIN3B, NDUFS8, FKBP7, SEC13, TMEM208, RRAS2, CDC26, HACD2, HSBP1, TIAL1,
ATP5IF1, RPS11, COX6B1, AKR1B1, PRDX4, C1QTNF6, SEM1, CDCA3, COX7A2, SMIM7, PTTG1, CAPZA1, ACAT1, NUDCD2, ATP5MC3, PLAGL1, TMEM33, SCP2, PARVA, SNRPA1, MSMO1, SLC25A13, EGR1, TCAF1, PDIA3,
JUND, HMGB2, SDHB, KLHDC3, GSTP1, SUCLG1, RPL36A, GTF2E2, FUS, XBP1, EDEM3, KLF4, NDUFA13, SPARC, COMMD1, HADHB, COG6, OLA1, NSA2, PFN2, SF3B6, NDUFC2, COL8A1, EEF1AKMT1, RGS19,
CRYAB, LRRFIP1, DNAJC15, DNPEP, FGFR1, CDC16, EHD1, NDUFB4, MRPS34, ATP5F1A, CLIC1, RNH1, NOL12, AK3, VBP1, CMAS, MRPL17, RPS13, PFDN5, PLPP5, IDH2, SUGT1, HNRNPF, CAPG, YWHAB,
SCD, ARMC1, SELENOM, S100A6, RBM7, RNASE4, MRPL58, CETN3, CD82, P4HA2, TXNDC17, SMU1, ME2, FABP5, PPIH, SURF4, UQCRC2, SP1, SMDT1, ATP5MJ, RAP1B, SEC16B, LZTFL1, GFPT1, DAZAP2,
EFHD2, SERPINH1, ERP44, RCN1, MKNK2, GALK1, COX7C, ARPC5, S100A10, SFR1, PRDX2, MPND, TBC1D8B, MCRS1, PI4K2B, FKBP14, OMD, CCND1, IER3IP1, RWDD1, MRPL12, NSDHL, SLC41A2, RFLNB, JPT2,
IST1, ARL1, IFI16, COPB1, USO1, COMMD3, SRPX2, GNE, TUBA1A, PLP2, MIEN1, CHCHD1, PRIM1, MMP14, RPL8, STX5, AMACR, CDK1, COL5A1, RPS27L, YIF1B, PCBP1, VLDLR, ALYREF, TIMM44,
PPP1CA, SPCS1, SNRNP27, SUB1, SEC16A, H2AJ, UHRF1, CSPG4, JTB, WNT10A, PIGK, ANP32A, RBX1, GNL3, TMEM39A, MRPL51, CALM2, DCN, GTF3C6, ANXA2, RPL35, HAPLN1, SEC11A, WDR43, HRAS,
C1orf21, NDUFB3, CYP20A1, ATP5PD, SVBP, SUCLA2, FKBP2, PSMD6, ENPP2, HNRNPA1, C19orf53, PFDN6, VAT1, MRGPRF, SRI, AKR1A1, FKBP10, MRPL48, SCFD1, MRPS24, EVI2A, TMEM167A, ARFGAP3, OAF, TRAPPC1,
SRSF3, DYNLT1, UFSP2, TWF1, RALB, SLC25A5, COL6A1, SLC30A6, COL1A2, POLB, AIMP1, ECE2, TRAPPC2L, SH3BGRL, MAPRE1, HARS1, CIBAR1, ACTR2, ASPN, CALR, EIF2AK3, COL3A1, EIF3G, WNT6, ARCN1,
ADK, MRPL43, FASTKD2, CNN2, DDX1, COL16A1, TENT5A, PSRC1, MRPL57, FMNL2, RASA3, TIMM17A, COPB2, CISD3, MAD2L1, MCL1, DCXR, MRPS33, CKAP2, IFT27, COMMD9, UBL4A, SNRPB2, MDH1, S100A13,
BLVRA, ATXN10, SDHD, CDK7, ARF1, DDX3Y, GLTP, FDPS, PGM3, CEBPZ, SSR3, TALDO1, GSPT1, C11orf24, NDUFB9, FAM114A1, HMGB1, TIMP1, MRFAP1, MRPS18A, MRPL27, UBE2E2, DPH3, ANG, KIF22,
KCTD14, SEC11C, MARCKS, UBE2V2, SSR2, LSM3, H2AC6, HNRNPA2B1, IFITM5, RCN3, COL1A1, RAD21, PPID, SRSF2, GNPNAT1, PSMA7, UBA5, PSMB1, CTSK, MRPL52, CDC20, SSB, SARNP, AMPD2, GLRX3,
CFDP1, TMCO1, PSMB3, RECK, VCAN, LEPROT, PLA2G4A, NANS, MATN4, GNAI3, EIF3L, DPYSL2, PPP1CB, PSMA5, TSPAN6, API5, RPL3, TMED9, NIP7, SRA1, MVB12A, PSMB6, SRPRA, STK17B, TXNDC5,
TIMM10B, SNRPD2, ERG28, SELENOK, POP5, NAA38, BSCL2, BAG1, NDUFA1, ATP5F1E, CNP, PITPNA, FAM3C, NDUFB2, KRAS, TRMT112, RPL27, MYL12B, SEC24D, SNRPD1, METRNL, MRPS17, COPZ2, UNC50, UROD,
RBMXL1, GJA1, SELENOS, MRPS10, RPL41, GTF2H5, RBM3, HLTF, EEF1D, LSM4, NACA, DPY30, VKORC1, ACTB, RPS6KB1, MYDGF, SEC61B, PRRC1, PRAF2, SNRPD3, SEC61A1, STT3A, PANX3, SEC61G, DNM1,
BUD31, ZNF354C, MIPEP, ARL4C, STX8, CNOT6, UAP1, DNAJC9, HNRNPDL, SNRPC, IBSP, VPS35, EFTUD2, QPCT, PCMTD2, LRRC45, ANAPC4, ANXA5, ANXA7, CCDC12, PBDC1, SLC30A7, GPR180, MRPL22, MANF,
CAPZB, GINS1, LAP3, COX6A1, HNRNPH2, PSMC3, CDR2, TRA2B, KCNN4, MARVELD1, CMPK1, DDC, PSMC5, SMPD3, ANXA1, ANAPC5, RPS6, OSTC, GXYLT2, POMP, AP3S1, ATG3, IDS, TMA7, ISCU,
SNX2, TFG, TMEM41A, NDUFA9, TSLIG3A, EPHX1, HPRT1, COX5B, GNAS, SEC31A, NOP10, PDIA5, NDUFB11, RPS23, ELOVL1, POLR2I, MCM5, YWHAE, CREB3, TUBB4B, ARF4, CBX3, PSMD14, PNO1, RTRAF,
CNPY2, TSC22D1, PDCD6, CD302, BAMBI, C1GALT1C1, B3GNT9, PDE12, HNRNPU, FMC1, RPL26, PDIA6, DAP, TNFRSF11B, RAB1A, ZMPSTE24, PAPSS2, ARPC1A, MKKS, CTSH, SRP19, H2AZ1, RPL11, UQCC2, TAF10,
PFDN4, SLC35A2, TMEM97, POFUT2, SNX7, HDLBP, GDI2, SLC31A1, DNAJB6, CLNS1A, MED30, ARMCX3, MRPL45, SNAI2, ATP1B3, IVNS1ABP, PRELID1, BAX, CCND3, SPPL2A, TMEM119, TXNL1, PSMB4, OLFML3, KXD1,
GNG10, TXNDC9, NDUFA2, TXN, TMEM45A, RRBP1, SNF8, MAGED2, BACE1, NUBP1, YIF1A, CRIP1, GADD45GIP1, GGH, RPS3A, FARP2, PSMA6, ENY2, IFITM2, TCEAL9, TIMM23, BCCIP, CCT5, UQCRB, F13A1,
SEMA3A, COPA, NDRG4, AQP1, ACSS2, CD9, POLR2E, IFT20, SPAG7, MTRES1, EDF1, NOAZFP, LHFPL2, RUNX2, STK3, COX5A, RAB2A, IDI1, NDUFB5, NOL7, TNNC2, SLC39A7, NDEL1, GASK1B, ANXA8,
RNPEP, LDLR, ZPR1, BOLA2, UQCRH, TSPAN31, TUBB, YIPF5, ANGPTL2, UFM1, RPN1, SERPINE2, AP1S2, ATP5MC2, VPS28, AIFM1, AHSA1, SKIC8, ATP5ME, SEPTIN2, ATP5PO, GCHFR, ERH, EIF4A3, NSD3,
CALU, NDUFV2, SELENOF, EIF3J, CLTA, TKT, NAA20, UBFD1, MRPS21, VIM, KRTCAP2, TMED2, ARF5, YWHAZ, ARL3, COXFA4, MLIP, ARPC1B, TRPS1, RPL28, POLR2H, DDX3X, PSMA3, LGALSL, OAT,
DCAF13, ATOX1, SH3GLB1, GSN, UQCRQ, GPX1, PDIA4, HTRA2, SCD5, ARPC4, ALPL, MRPS28, MRPL39, EIF4E, AOPEP, CDC42, ECRG4, ABHD4, TUSC3, SEC23IP, WIF1, BGLAP, CRELD2, TDG, CIB1,
AGBL5, KPNA2, COPS2, DSEL, IKBIP, DNAJC21, ATP5MC1, PRELP, CKS1B, DYNLL1, PDLIM2, ANP32E, PPP2R5C, GGA2, EIF4G1, GPX7, NME2, PUM3, IDH1, ATP5MF, HNRNPA3, POLR2K, PPP1R14B, TMED3, MPC2,
EPDR1, TMEM263, PRDX5, MPHOSPH6, RABAC1, RNASEH2B, SRP9, CERCAM, CDK16, HPCAL1, ATP6V0E1, MALSU1, SERF1A, CENPA, CYCS, RPL32, SCARA3, DIXDC1, MXD4, SNORD123, NDUFS6, RAD23B, TVP23B, ANO6, BANF1,
FKBP11, MATN2, LSM6, BLOC1S2, MDH2, DERL1, EIF1AX, FYRD1, NDUFS7, HMGCR, DLX5, GFER, NDUFB7, TSPO, ATP5PB, IPO4, GET1, AK1, CSNK2B, COL6A2, PPA1, LYSMD3, PDAP1, LMAN1, PUF60,
REXO2, TRIM7, FLNB, ZNF25, TM4SF1, ZNF260, IFI30, SF3B5, GORASP2, JKAMP, ST6GALNAC6, PAPSS1, EIF3E, GOLT1B, ATP5PF, WIPI1, PDGFA, CRIP2, EIF2B4, SF3B1, PPIB, COPZ1, MCM4, SCARF2, FDFT1,
SAR1B, PCOLCE2, PRDX1, PMM1, UBE2L3, PRMT1, PPIC, ELP5, LTV1, ZNF593, UFC1, KIAA1143, SLC38A10, MRPS15, MRPL11, GPS1, COL11A1, NRN1, RNASET2, PTGS1, CDK5RAP3, TCF7, CYB5A, CAPN6
